# LJP006 LNCAP 24H-PD-173074-10

Organism: Homo sapiens
Source: Enrichr library LINCS L1000 Chem Pert
Set type: genes differentially expressed after treatment with a drug or compound
Resource: https://clue.io/

Up-regulated or higher (66):
- ACAT2 (acetyl-CoA acetyltransferase 2)
- ADAM9 (ADAM metallopeptidase domain 9)
- ADIRF (adipogenesis regulatory factor)
- AKR1C1 (aldo-keto reductase family 1 member C1)
- ALCAM (activated leukocyte cell adhesion molecule)
- ALDOC (aldolase, fructose-bisphosphate C)
- AOX1 (aldehyde oxidase 1)
- ARHGAP29 (Rho GTPase activating protein 29)
- ATP2B4 (ATPase plasma membrane Ca2+ transporting 4)
- BHLHE40 (basic helix-loop-helix family member e40)
- BNIP3L (BCL2 interacting protein 3 like)
- C4BPA (complement component 4 binding protein alpha)
- CHRDL1 (chordin like 1)
- CLU (clusterin)
- CST3 (cystatin C)
- CTSC (cathepsin C)
- CYB5A (cytochrome b5 type A)
- CYP51A1 (cytochrome P450 family 51 subfamily A member 1)
- DBI (diazepam binding inhibitor, acyl-CoA binding protein)
- DDIT4 (DNA damage inducible transcript 4)
- DHCR24 (24-dehydrocholesterol reductase)
- DHCR7 (7-dehydrocholesterol reductase)
- FADS1 (fatty acid desaturase 1)
- FADS2 (fatty acid desaturase 2)
- FDFT1 (farnesyl-diphosphate farnesyltransferase 1)
- FDPS (farnesyl diphosphate synthase)
- FHL1 (four and a half LIM domains 1)
- FLRT3 (fibronectin leucine rich transmembrane protein 3)
- GNG11 (G protein subunit gamma 11)
- HBD (hemoglobin subunit delta)
- HMGCR (3-hydroxy-3-methylglutaryl-CoA reductase)
- HMGCS1 (3-hydroxy-3-methylglutaryl-CoA synthase 1)
- HOPX (HOP homeobox)
- IDI1 (isopentenyl-diphosphate delta isomerase 1)
- IDS (iduronate 2-sulfatase)
- IFI27 (interferon alpha inducible protein 27)
- IGFBP3 (insulin like growth factor binding protein 3)
- IGFBP5 (insulin like growth factor binding protein 5)
- INSIG1 (insulin induced gene 1)
- LDLR (low density lipoprotein receptor)
- LDOC1 (LDOC1 regulator of NFKB signaling)
- LPIN1 (lipin 1)
- LSS (lanosterol synthase)
- ME1 (malic enzyme 1)
- MSMO1 (methylsterol monooxygenase 1)
- MVP (major vault protein)
- PAM (peptidylglycine alpha-amidating monooxygenase)
- PDZD2 (PDZ domain containing 2)
- PEG10 (paternally expressed 10)
- PGC (progastricsin)
- PLPP1 (phospholipid phosphatase 1)
- PPARG (peroxisome proliferator activated receptor gamma)
- SCD (stearoyl-CoA desaturase)
- SCNN1A (sodium channel epithelial 1 subunit alpha)
- SEC61G (SEC61 translocon subunit gamma)
- SFTPC (surfactant protein C)
- SGCE (sarcoglycan epsilon)
- SPAG16 (sperm associated antigen 16)
- SQLE (squalene epoxidase)
- SRPX (sushi repeat containing protein X-linked)
- TENT5A (terminal nucleotidyltransferase 5A)
- TFPI (tissue factor pathway inhibitor)
- TIMP1 (TIMP metallopeptidase inhibitor 1)
- TIMP4 (TIMP metallopeptidase inhibitor 4)
- TM7SF2 (transmembrane 7 superfamily member 2)
- UBE2E1 (ubiquitin conjugating enzyme E2 E1)

Down-regulated or lower (108):
ASF1B ASPM ATAD2 AURKB BIRC5 BRCA1 BUB1 BUB1B CA2 CCNA2 CCNB2 CCNE2 CDC20 CDC25A CDC6 CDK1 CDK2 CENPA CENPF CENPU CEP55 CHEK1 CHEK2 COL1A1 COL3A1
CXCL8 DCK DEPTOR DLGAP5 DNAJC9 DSCC1 DTL FANCI FEN1 FGFR3 FOXM1 GAL GINS1 GINS2 GMNN GPM6B H2AX H4C3 HMGB2 HMMR IGKC IGL KIF11 KIF20A KIF23
KIF4A KRT17 LMNB1 MAD2L1 MCM10 MCM2 MCM3 MCM4 MCM5 MCM6 MEX3D MKI67 MMP12 MMP14 MYBL1 MYBL2 NCAPG NDC80 NEK2 NUSAP1 OIP5 OLFM4 PBK PCLAF PCNA
PITX1 PLK1 PLK4 POLE2 PRC1 RACGAP1 RAD51 RAD51AP1 RASGRP1 RFC2 RFC3 RFC5 RHOBTB3 RRM2 S100A1 SKP2 SMC4 SPON1 SPP1 STMN1 TACC3 TCN1 TK1 TMPO TOP2A
TPX2 TRIP13 TTK TYMS UBE2C VAV3 YKT6 ZWINT
